Organism: Homo sapiens
Source: Enrichr library LINCS L1000 Chem Pert
Set type: genes differentially expressed after treatment with a drug or compound
Resource: https://clue.io/

Up-regulated or higher (99):
LSM14A, CAPRIN1, WSB1, ARHGEF3, APOE, CLEC16A, HPRT1, ALOX5AP, NEU2, APBB2, CFHR4, RAD50, RTN3, ADH5, HTR5A, ATRX, UBE2J1, GPR161, AAGAB, ZSCAN18, ATP2A2, PTPRB, HCRTR2, EPN2, MNAT1,
ZWINT, BABAM2, WWC2, ZSCAN2, BTG3, ZWILCH, GRM7, CLCN7, DOCK6, PROS1, ANKRA2, ESRRB, GRM4, HDAC1, CTBP2, ADCYAP1, DTX3, HACL2, ARFIP1, ADCY9, FN1, AMDHD2, ZNF451, CFH, NOL3,
DDIT4, NPRL3, CCDC144A, HSD17B6, PLS1, DYNLL1, DNMT3L, CUL5, EXT2, PTPN2, CAPZB, IFNA2, ATP2B1, ARHGAP35, NOX4, EDEM3, CYP51A1, C5, PIGF, BAIAP2, GFAP, BRD3OS, ADCY1, JPT2, NRF1,
TRAPPC6A, FZD1, EED, GTF2F1, AKR1C2, FAM131B, DR1, CCR1, CEBPD, HFE, NIPSNAP1, ALDH1A2, DIMT1, EZH1, MARS1, GRB10, HLF, DPM2, ZC3H7B, CNKSR1, TOPBP1, ARID5B, RBPMS, ACKR4

Down-regulated or lower (197):
ABCC6, ABHD2, ACTB, ACTN4, ACTR5, ADAM5, ADCY1, ADGRB1, ADGRE3, ADI1, ADM, ADRB2, ADSS2, AGGF1, AKT1, AMBRA1, AMD1, AMH, ANGPTL4, ANKHD1, ANKLE2, ANKRD34C, ANKRD36BP2, ANO10, ANXA3,
AP1S1, APAF1, APPBP2, APRT, ARAP3, ARF1, ARHGAP26, ARL1, ARMC8, ARMCX5, ASS1, ATG2B, ATP2C1, ATP5MJ, ATP6V0A1, BABAM2, BAD, BAHD1, BCAP29, BLOC1S1, BMP5, BSPRY, BTF3P11, BTN3A1, C19orf53,
C2CD2, C2orf68, C7, CACFD1, CAPN2, CAPZB, CASP7, CD320, CD33, CD47, CD86, CDC14A, CDC16, CDKL5, CDKN2D, CES3, CETN3, CHD9, CHIC2, CHML, CHMP6, CHRNA2, CHRNA4, CHST3, CIAO3,
CLDN9, CLK4, CNOT4, COA1, COBLL1, COL4A6, COL5A1, CPLANE1, CPNE6, CRK, CRYBB1, CTTN, DAXX, DBN1, DCAKD, DDX17, DEGS1, DENR, DKC1, DLGAP1, DOK4, DPY19L2P2, DSP, DUSP3, EED,
EIF1, ELK1, ELK4, EPHA4, EPM2A, FCAR, FERMT2, FGFR2, FHL1, FKBP4, FLNB, FOLH1, FOXN2, FTSJ1, FUBP1, FXYD7, GABBR2, GABRG2, GABRR2, GART, GAS6, GAS7, GFI1B, GK, GM2A,
GNB3, GNPDA1, GPATCH3, GPX7, GRID2, GRK3, GTPBP4, GTSE1, GUCA2B, GUCY1A2, H2AC4, H2AC6, H2AC8, H2AZ2, H2BC5, H4C4, HAO2, HAUS6, HGF, HLA-DRA, HPCA, HPGDS, HSPA1A, IFI44L, IFRD1,
IGF1R, IL1B, IL27RA, ITGB5, KANSL1L, KIFBP, LAGE3, LINC00652, LSR, MAPKAPK5, MAPRE3, MISP, MYL9, NGRN, NUP133, OPLAH, OXCT1, PAFAH1B3, PDX1, PIP4K2B, PSME2, PSMG1, PTPRK, RBM6, REEP4,
RPL39L, RRP12, RXYLT1, SMNDC1, SNCA, SNHG20, SPTAN1, STAT5B, SYNGR3, TAFAZZIN, TATDN2, TCEA2, TGFBR2, TIMM17B, TPD52L2, TRAPPC13, TSLIG2, UBE3B, ZC2HC1C, ZMYM2, ZSCAN12, ZSCAN16

Gene set: CPC011 VCAP 24H-levonorgestrel-10.0
